CPC014 A549 6H-BRD-K79404599-10.0
Homo sapiens, Enrichr library LINCS L1000 Chem Pert

Set type: genes differentially expressed after treatment with a drug or compound
Resource: https://clue.io/

Up-regulated or higher (37):
- NOTCH1 (notch receptor 1)
- DNASE1L1 (deoxyribonuclease 1 like 1)
- EP400 (E1A binding protein p400)
- HEBP1 (heme binding protein 1)
- KCNJ12 (potassium inwardly rectifying channel subfamily J member 12)
- CNPY3 (canopy FGF signaling regulator 3)
- LINC00312 (long independently transcribed non-coding RNA 312)
- RREB1 (ras responsive element binding protein 1)
- AHNAK (AHNAK nucleoprotein)
- KIAA0753 (KIAA0753)
- IDH2 (isocitrate dehydrogenase (NADP(+)) 2)
- LAMB4 (laminin subunit beta 4)
- ZWILCH (zwilch kinetochore protein)
- IFT122 (intraflagellar transport 122)
- DIPK2B (divergent protein kinase domain 2B)
- ASXL2 (ASXL transcriptional regulator 2)
- AOX1 (aldehyde oxidase 1)
- CAPZA2 (capping actin protein of muscle Z-line subunit alpha 2)
- BATF (basic leucine zipper ATF-like transcription factor)
- CNMD (chondromodulin)
- DSG2 (desmoglein 2)
- CDC45 (cell division cycle 45)
- RPL31 (ribosomal protein L31)
- C6orf62 (chromosome 6 open reading frame 62)
- IL13RA1 (interleukin 13 receptor subunit alpha 1)
- TMT1A (thiol methyltransferase 1A)
- FRMPD1 (FERM and PDZ domain containing 1)
- LSM14A (LSM14A mRNA processing body assembly factor)
- HNRNPL (heterogeneous nuclear ribonucleoprotein L)
- SLC26A1 (solute carrier family 26 member 1)
- BBS4 (Bardet-Biedl syndrome 4)
- ADRA1A (adrenoceptor alpha 1A)
- CSHL1 (chorionic somatomammotropin hormone like 1)
- HSPG2 (heparan sulfate proteoglycan 2)
- LILRA2 (leukocyte immunoglobulin like receptor A2)
- MNAT1 (MNAT1 component of CDK activating kinase)
- AP1M2 (adaptor related protein complex 1 subunit mu 2)

Down-regulated or lower (28):
- ATP2A3 (ATPase sarcoplasmic/endoplasmic reticulum Ca2+ transporting 3)
- GATA3 (GATA binding protein 3)
- PGM1 (phosphoglucomutase 1)
- DUSP4 (dual specificity phosphatase 4)
- CEBPD (CCAAT enhancer binding protein delta)
- CCKBR (cholecystokinin B receptor)
- ACTL7A (actin like 7A)
- ALPL (alkaline phosphatase, biomineralization associated)
- PNLIPRP2 (pancreatic lipase related protein 2 (gene/pseudogene))
- ATXN2L (ataxin 2 like)
- RAC2 (Rac family small GTPase 2)
- MFNG (MFNG O-fucosylpeptide 3-beta-N-acetylglucosaminyltransferase)
- FUBP1 (far upstream element binding protein 1)
- ARHGAP25 (Rho GTPase activating protein 25)
- C1orf56 (chromosome 1 open reading frame 56)
- IL1R1 (interleukin 1 receptor type 1)
- AURKA (aurora kinase A)
- DRAM1 (DNA damage regulated autophagy modulator 1)
- PAGR1 (PAXIP1 associated glutamate rich protein 1)
- CCL18 (C-C motif chemokine ligand 18)
- HEATR1 (HEAT repeat containing 1)
- AOAH (acyloxyacyl hydrolase)
- AP3S2 (adaptor related protein complex 3 subunit sigma 2)
- AHCYL2 (adenosylhomocysteinase like 2)
- CUL5 (cullin 5)
- AMPD1 (adenosine monophosphate deaminase 1)
- COMT (catechol-O-methyltransferase)
- FGA (fibrinogen alpha chain)
